# BRD-K28360340_TW 37_RMUGS_6.0_h_10.0_um

Organism: Homo sapiens
Source: Harmonizome dataset LINCS L1000 CMAP Signatures of Differentially Expressed Genes for Small Molecules
Set type: small molecule perturbation
Association: gene-small molecule associations by differential expression of gene following small molecule perturbation
Measurement: gene expression by L1000 assay

Increased expression (81):
- 1060P11.3
- ADM (adrenomedullin)
- AK4 (adenylate kinase 4)
- ALDH1A3 (aldehyde dehydrogenase 1 family member A3)
- AP1S2 (adaptor related protein complex 1 subunit sigma 2)
- BEX3 (brain expressed X-linked 3)
- BHLHE40 (basic helix-loop-helix family member e40)
- BNIP3 (BCL2 interacting protein 3)
- BNIP3L (BCL2 interacting protein 3 like)
- C1S (complement C1s)
- CCNG2 (cyclin G2)
- CXCL8 (C-X-C motif chemokine ligand 8)
- DCUN1D4 (defective in cullin neddylation 1 domain containing 4)
- DDIT4 (DNA damage inducible transcript 4)
- DDX3Y (DEAD-box helicase 3 Y-linked)
- DRC9 (dynein regulatory complex subunit 9)
- DUSP3 (dual specificity phosphatase 3)
- ENO2 (enolase 2)
- ERO1A (endoplasmic reticulum oxidoreductase 1 alpha)
- FAM162A (family with sequence similarity 162 member A)
- FCER1A (Fc epsilon receptor Ia)
- FLG (filaggrin)
- GALNT1 (polypeptide N-acetylgalactosaminyltransferase 1)
- GALNT12 (polypeptide N-acetylgalactosaminyltransferase 12)
- GBE1 (1,4-alpha-glucan branching enzyme 1)
- GDF15 (growth differentiation factor 15)
- GOLM1 (golgi membrane protein 1)
- H1-0 (H1.0 linker histone)
- HILPDA (hypoxia inducible lipid droplet associated)
- HK2 (hexokinase 2)
- HOXA5 (homeobox A5)
- HTR2B (5-hydroxytryptamine receptor 2B)
- IFI44 (interferon induced protein 44)
- IFI44L (interferon induced protein 44 like)
- IFIT1 (interferon induced protein with tetratricopeptide repeats 1)
- IFITM1 (interferon induced transmembrane protein 1)
- IFITM2 (interferon induced transmembrane protein 2)
- IFITM3 (interferon induced transmembrane protein 3)
- IL6ST (interleukin 6 cytokine family signal transducer)
- INSIG2 (insulin induced gene 2)
- JUNB (JunB proto-oncogene, AP-1 transcription factor subunit)
- KDM3A (lysine demethylase 3A)
- KDM5B (lysine demethylase 5B)
- LMO4 (LIM domain only 4)
- LOX (lysyl oxidase)
- MAP1LC3B (microtubule associated protein 1 light chain 3 beta)
- MFAP5 (microfibril associated protein 5)
- MOXD1 (monooxygenase DBH like 1)
- MSX1 (msh homeobox 1)
- MXI1 (MAX interactor 1, dimerization protein)
- NAMPT (nicotinamide phosphoribosyltransferase)
- NCK1 (NCK adaptor protein 1)
- NIBAN1 (niban apoptosis regulator 1)
- P4HA1 (prolyl 4-hydroxylase subunit alpha 1)
- P4HA2 (prolyl 4-hydroxylase subunit alpha 2)
- PDK1 (pyruvate dehydrogenase kinase 1)
- PFKP (phosphofructokinase, platelet)
- PGK1 (phosphoglycerate kinase 1)
- PGM1 (phosphoglucomutase 1)
- PLAGL1 (PLAG1 like zinc finger 1)
- PLOD2 (procollagen-lysine,2-oxoglutarate 5-dioxygenase 2)
- PRDX2 (peroxiredoxin 2)
- PSPH (phosphoserine phosphatase)
- PTP4A1 (protein tyrosine phosphatase 4A1)
- RAD23B (RAD23 nucleotide excision repair protein B)
- RGS2 (regulator of G protein signaling 2)
- RNF11 (ring finger protein 11)
- RNMT (RNA guanine-7 methyltransferase)
- RRAGD (Ras related GTP binding D)
- SESN1 (sestrin 1)
- SIAH2 (siah E3 ubiquitin protein ligase 2)
- SLC16A1 (solute carrier family 16 member 1)
- SLC16A3 (solute carrier family 16 member 3)
- SLC2A1 (solute carrier family 2 member 1)
- SLC2A3 (solute carrier family 2 member 3)
- SPAG4 (sperm associated antigen 4)
- SPINK5 (serine peptidase inhibitor Kazal type 5)
- SPRY1 (sprouty RTK signaling antagonist 1)
- TLCD3A (TLC domain containing 3A)
- TMEM45A (transmembrane protein 45A)
- VEGFA (vascular endothelial growth factor A)

Decreased expression (43):
- FBP1 (fructose-bisphosphatase 1)
- DOCK4 (dedicator of cytokinesis 4)
- JCHAIN (joining chain of multimeric IgA and IgM)
- DKK3 (dickkopf Wnt signaling pathway inhibitor 3)
- NELL2 (neural EGFL like 2)
- SCGB2A2 (secretoglobin family 2A member 2)
- SLCO3A1 (solute carrier organic anion transporter family member 3A1)
- ARHGDIB (Rho GDP dissociation inhibitor beta)
- ID3 (inhibitor of DNA binding 3)
- GPX2 (glutathione peroxidase 2)
- BPHL (biphenyl hydrolase like)
- HEY1 (hes related family bHLH transcription factor with YRPW motif 1)
- OLFM4 (olfactomedin 4)
- ID1 (inhibitor of DNA binding 1)
- CD9 (CD9 molecule)
- EPAS1 (endothelial PAS domain protein 1)
- IGLL3P (immunoglobulin lambda like polypeptide 3, pseudogene)
- DENND1B (DENN domain containing 1B)
- SORL1 (sortilin related receptor 1)
- ADIRF (adipogenesis regulatory factor)
- WFDC1 (WAP four-disulfide core domain 1)
- NPIPB3 (nuclear pore complex interacting protein family member B3)
- ETS2 (ETS proto-oncogene 2, transcription factor)
- SLC7A7 (solute carrier family 7 member 7)
- MID1 (midline 1)
- SHB (SH2 domain containing adaptor protein B)
- FN1 (fibronectin 1)
- LGALS3BP (galectin 3 binding protein)
- CYP3A5 (cytochrome P450 family 3 subfamily A member 5)
- C7 (complement C7)
- ALDOB (aldolase, fructose-bisphosphate B)
- CAV2 (caveolin 2)
- CFD (complement factor D)
- ADGRG6 (adhesion G protein-coupled receptor G6)
- JAG1 (jagged canonical Notch ligand 1)
- NTS (neurotensin)
- IGL (immunoglobulin lambda locus)
- AMIGO2 (adhesion molecule with Ig like domain 2)
- RBM34 (RNA binding motif protein 34)
- PRRC2C (proline rich coiled-coil 2C)
- SFTPC (surfactant protein C)
- RNF128 (ring finger protein 128)
- ID4 (inhibitor of DNA binding 4)
